Organism: Mus musculus
Source: Enrichr library RNA-Seq Disease Gene and Drug Signatures from GEO
Set type: genes differentially expressed between conditions of a GEO RNA-seq study
Resource: http://www.ncbi.nlm.nih.gov/geo/

Up-regulated or higher (497):
4833439L19Rik Dnaaf9 Dglucy Aak1 Abat Abca1 Abcd3 Abhd2 Abhd4 Acadl Acadm Aco2 Acox1 Acsbg1 Adgrl2 Adora1 Aen Agl Agpat3 Ahcyl1 Ahcyl2 Ak1 Ak3 Akap12 Aldh18a1
Aldh1l1 Aldh4a1 Aldoa Ampd2 Angpt2 Ank2 Ank3 Ano3 Ap3d1 Apaf1 Aplp2 Apobec1 Apoe App Appl2 Arap2 Arf3 Arfgef2 Arhgef4 Arl8a Ash1l Asns Astn1 Atf4 Atp11a
Atp1a2 Atp1b1 Atp1b2 Atp5f1a Atp5f1b Atp5f1c Atp5mc3 Atp5pb Atp5po Atxn10 Bax Bmal1 Cald1 Calm1 Camk2b Carmil1 Cbl Cbs Ccdc47 Ccdc88c Ccnd1 Ccnd2 Ccng1 Ccnl2 Ccser2
Cd63 Cd81 Cdc50a Cdh13 Cdk17 Cdkn1a Cds2 Chl1 Chrna4 Chst11 Chst2 Ckb Clasrp Cltc Cluh Coa5 Copa Coro2b Cox4i1 Cox5a Cox6a1 Cox6b1 Cox6c Cox7a2l Cox8a
Coxfa4 Cpe Cpeb4 Cpped1 Cpt1a Cpt1c Crot Cs Csnk1a1 Cstf2t Ctnnd2 Ctsb Ctsd Cybrd1 Cyc1 Cyfip1 Dag1 Dapk1 Dbi Dcaf7 Dclk1 Dclk2 Ddhd1 Ddit4 Ddit4l
Ddr1 Dennd5a Dld Dlg5 Dlst Dmrtb1 Dner Dtna Dtx4 Dusp6 Dync1i2 Eda2r Ednrb Egfr Egr1 Ei24 Eid1 Eif1 Eif4a2 Ephb2 Ephx1 Eps8 Ercc5 Erdr1x Etfdh
Etv5 Exoc4 Fam120a Fam171b Washc2 Fat1 Fermt2 Fgf1 Flna Fmnl2 Fnbp1 Foxo3 Fth1 Ftl1 Gabarap Gap43 Gas6 Gatm Ghitm Gja1 Glud1 Glul Gm10053 Gm21092 Gm28438
Gm29216 Gmfb Gna13 Gnas Gnpda1 Golph3 Got1 Gpm6a Gpm6b Gpr162 Gramd1a Gria3 Gria4 Grina Grk3 Grm5 Grn Gstm1 Gtf3c1 Hadha Hadhb Hepacam Hk1 Hmox1 Hspa9
Idh3a Igdcc4 Igfbp2 Igfbp3 Igfbp4 Immt Itgav Itgb5 Itgb8 Itm2c Jam2 Kcna2 Kcnc1 Kcnd3 Kdm4a Kidins220 Kif1a Kif1b Kif1c Kif21b Kif3c Kitl Klf3 Klf6 Klhl24
Kmt2c Krit1 Ktn1 Lamp1 Laptm4a Ldhb Limch1 Lpin1 Lpo Lrig1 Lrp1 Lrrc58 Lrrfip1 Lyn Macf1 Maged1 Map1b Map3k20 Map4k4 Mapk8ip3 Mdh1 Mdh2 Mdm2 Mdm4 Me1
Mfap3l Mfn1 Mfn2 Mgrn1 Mical2 Mlc1 Mmd2 Mrps6 Mrtfb mt-Atp6 mt-Co1 mt-Co2 mt-Co3 mt-Cytb mt-Nd1 mt-Nd2 mt-Nd4 mt-Nd5 mt-Nd6 Mt3 Mtmr11 Mtpn Mtss2 Mxd4 Myh9
Myo10 Myo18a Myo6 Nab2 Nacc2 Nav1 Nav2 Ncan Ndfip1 Ndrg4 Ndufs1 Ndufs2 Nebl Nell2 Nfe2l1 Nfe2l2 Nipsnap2 Notch3 Nptx1 Ca2 Nrxn1 Ntm Ntrk2 Nudt4 Nwd1
Ogdh Ogdhl Olfm2 Or10ad1 Orc4 Oxct1 Oxr1 P2rx7 Pakap Paqr8 Pbxip1 Pcdhga8 Pck2 Pcp4l1 Pdcd4 Pdcd6ip Pdha1 Pdlim5 Pdxk Pea15a Pfkm Pfn2 Pgam1 Phlda3 Phyhipl
Pi4ka Pidd1 Gpi1 Pik3r3 Pitpnc1 Pkd1 Pla2g7 Plat Plcd4 Plcg1 Plekhb1 Plk2 Plxna1 Pmm1 Pnkd Ppargc1a Ppp3ca Prdx6 Prex1 Prkar1a Prnp Prpf3 Prpf38b Prpf39 Prpf8
Psap Psrc1 Pten Ptn Ptpn14 Ptpra Ptprj Ptpro Ptprt Ptprz1 Qki Rab10 Rab1a Rab31 Rab3b Rab3gap2 Rab5c Rab6a Rab7 Rac1 Rap2a Rbm39 Rchy1 Rev1 Rfx4
Rhoa Rnf169 Rrbp1 Rtn1 Safb2 Sars1 Sash1 Scap Scarb2 Schip1 Sdc4 Sdha Sdhc Sdhd Selenop Sema6d Serinc1 Serinc3 Serpine2 Serpinh1 Sesn2 Sesn3 Sgpl1 Sipa1l2 Slc19a2
Slc1a2 Slc1a3 Slc1a4 Slc25a18 Slc25a3 Slc25a39 Slc25a4 Slc3a2 Slc4a4 Slc5a3 Slc6a1 Slc6a11 Slc6a9 Slc7a11 Slc7a5 Smndc1 Snrnp200 Son Sorcs2 Spag9 Sparc Sparcl1 Sptan1 Sptbn1 Srgap2
Srgap3 Srpk2 Srsf11 Sucla2 Sulf2 Supt6 Susd6 Svop Synj2 Syt11 Taok1 Tbc1d1 Tcf4 Tead1 Tef Tjp1 Tmbim6 Tmem106b Tmem176b Tmem229a Tmem35a Tmem38a Tmem44 Tmem59 Tmsb4x
Tmtc3 Tnc Tnfrsf10b Tnfrsf21 Tpi1 Tpp1 Tpt1 Tpt1-ps3 Trafd1 Trf Tril Trim35 Trim9 Trp53inp1 Trp53inp2 Tspan3 Tspan7 Ttyh3 Txn1 Ubc Ube2h Ubr4 Uhmk1 Uqcrc1 Uqcrc2
Uqcrfs1 Uqcrh Usp11 Usp19 Usp48 Vav3 Vdac1 Vdac2 Vim Vldlr Wdr6 Wnk1 Wnt5a Wsb2 Xylt1 Yeats2 Zfp365 Zfp629 Zhx3 Zmat3 Zmynd8 Zswim8

Down-regulated or lower (498):
Fdft1 Olig1 Rps17 Hmgb1 Polr2a Srsf6 Ptbp1 Nedd4 Rlbp1 Efs Rps15a Aspm Rps27a Fbl Rpa1 Mcm7 Ncapg2 Rpl18a Llgl1 Scd1 Tuba1b Incenp Stag2 Adcyap1r1 Cct7
Eif4a1 Oaz1 Ncbp1 Hmmr Hnrnpab Rps15 Rpl11 Smarcc1 Pitrm1 Gpt2 Tra2b Eno1 Apc Plk1 Eif5a Pds5a Cct5 Cdk1 Insig1 Cdk2ap1 Prdx2 Lims1 Acat2 Gapdh Rpl8
Tpx2 Nolc1 Tnpo3 Smc4 Rpl6 Nono Gm4617 Nnat Pa2g4 Hirip3 Idh1 Cct2 Scd2 Tcp1 Hnrnpm Fam111a Hspa4 Macroh2a1 Bzw2 Ppp1r14b Ipo9 Hnrnpa1 Matr3 Btf3 Aif1l
Cse1l Polr2b Anapc5 Tuba1a Rnf145 Hnrnpc Smarcc2 Kif4 Ehmt2 Pola1 Caprin1 Rack1 Gm10123 Ect2 Rpl7 Rpl19 Cip2a Apex1 Fasn Akt1 Hnrnpl Ldha Rps6 Dhx15 Ppia
Snx5 Ywhae Rps26 Dnaja1 Kat6a Knstrn Eif4a-ps4 Sdc3 Ube2s Ivns1abp Syncrip Mcm5 Calm3 Ptpa Ipo5 Rps16 Psma7 Rps8 Rpl13 Idi1 Amd1 Hspa8 Idh2 Huwe1 Snrpb
Ywhaq Snrnp70 Pold1 Npm1 Hnrnpa0 Cct3 Arl6ip1 Rps24 Ddx1 Gm8203 Eef2 Rad23b Slc25a5 Kpnb1 Chaf1a Dhcr7 Atad2 Ckap5 Rpl21 Nup85 Rpl14 Fscn1 Spag5 Rpl7a Usp1
Gm7536 Tpm3 Rdx Fads1 Pdia4 Dlgap5 Nsd2 Dek Polr3k Agrn Gm5641 Psip1 Anln Srsf3 Gm10288 Cnot6 Gm15500 Eif4g2 Papola Ctnnb1 Anp32b Stard4 Rrm2 Dhx9 Bcan
Kif2c H2az1 Psmd1 Uba2 Rps5 Ckap2l Smarca5 Ddx21 Hmgb2 Hnrnpa3 Morf4l2 Nasp Ran Rpl29 Espl1 Rpn1 Uhrf1 Elovl6 Cyp51 Cdca8 Cdv3 Hnrnpul2 Srrm2 Rev3l Nusap1
Rpl30 G3bp1 Plcb3 Smc2 Lpcat1 Fabp7 Pdia3 Sfpq Hjurp Ewsr1 Supt16 Nucleolin Nt5dc2 Tkt Anp32a Ptms Rcc2 Stip1 Serbp1 Hdgf Eftud2 Hsp90aa1 Nop56 Dnmt1 Rpl7l1
Rsl1d1 Psmd2 Srsf10 Prpf19 Srebf1 Mybbp1a Cdc16 Gpc1 Ubb Bzw1 Maz Nxf1 Rpl26 Hmgcr Dcp2 Trp53i11 H3f3a Rpl13a Trim28 Tubb2a Gm10052 Srsf2 Rpl3 Hsp90ab1 Fkbp4
Ncald Rps2 Cd24a Pole Tacc3 Cdc42se1 Fdps Cdca3 Cenpe Ilf3 H3f3b Coro1c Mcm4 Sqle Jpt2 Nsdhl Metrn Calm2 Ccna2 Tubb4b Mest Cenpf Hsph1 Ppp1ca Smc3
Cacybp Ctcf Bub1b Hmgn2 Nes Ddx5 Sms Top2a Ctbp1 Syne2 Rplp2 Tardbp Mcm6 Eif4e H1f0 Tfdp1 Cdk4 Pum2 Gm15387 Rps16-ps2 Ezh2 Anxa6 Eif3a Rad21 Fabp5
Ncaph2 Fus Pcna Paics Hsp90b1 Csde1 Foxm1 Uck2 Myh10 Rpl36 Lig1 Rbmx Prc1 Rps12 Tmsb10 Tfrc Pclaf Srsf7 Dhcr24 Raly Prdx1 Ccnb1 Hip1 Msmo1 Mki67
Mdc1 Rpl17 Tead2 Actb Olig2 Rplp1 Hspd1 Set Fads2 Parp1 Rps11 Ddx17 Glyr1 Ddx6 Stmn1 Rpl34 Rpl36a Tecr Ddx3x Rpl10a-ps1 Nap1l1 Rps2-ps10 Ftsj3 Rps25 Hnrnpa2b1
Vars1 Tmpo Aacs Gm13237 Ncapd2 Rps3 Rpl10-ps3 Hnrnpdl Smarca4 Eif4g1 Cbx5 Ahsa1 Ptpn11 Traf4 Cpsf6 Jpt1 Basp1 Lmnb1 Dkc1 Marcksl1 Odc1 Ptma Phf6 Hmgb3 Eif4h
Pimreg Rbmxl1 Abce1 Sumo2 Tagln2 Ranbp1 Baz1b Kif20a Zranb2 Racgap1 Prmt1 Rpn2 Gnb2 Nop58 Lss Rps20 Cenpa Gm10275 Prrc2c Pgk1 Gspt1 Rfc1 Pkm Rangap1 Wdr82
Cct8 Nudc Prrc2a Hdlbp Cdk5rap2 Hnrnpr Actr1a Sall3 Anp32e Lrrc59 Acly Rpsa Topbp1 Tk1 Cacng4 Hcfc1 Nme2 Naca Bub3 Rps3a1 Hmgcs1 Nup107 Rps23-ps1 P4hb Anapc1
Hnrnpu Snn Ssb Srsf1 Rpl23a Hdac2 Rrm1 Rbbp4 Rpl18 Tnpo1 Hnrnpk Fip1l1 Cbx3 Xpo1 Clspn Ssrp1 Tpm4 Gm9531 Mad2l1 Zfp207 Kif11 Rpl41 Pgap1 Kars1 Epb41
Hmgn1 Nup210 Top1 Ipo7 Pcbp1 Mmp15 Srebf2 Nup205 Fubp1 Ncapg Rpl4 Rpl32 Kif15 Kif22 Ybx1 Hnrnpd Rps29 Fkbp3 Numa1 Ppm1g Rplp0 Myef2 Eif3b Mat2a Sae1
Tubb5 Pdia6 Cfl1 Smc1a Ahcy Birc5 Tubb2b Acaca Ppp1cc Mcm2 Rps4x Map2 Ldlr Hspa5 Psmc3 Mcm3 Kpna2 Hnrnpf Calr Rps6-ps4 Taf15 Cnbp Prmt5

Gene list: Prmt5 Neural Stem/Progenitors Cells knockout GSE45284
Study: GSE45284
